CPC006 HCC515 24H-a112550.cdx-11.1
Homo sapiens, Enrichr library LINCS L1000 Chem Pert

Set type: genes differentially expressed after treatment with a drug or compound
Resource: https://clue.io/

Up-regulated or higher (40):
MNAT1, CNTN1, CCDC144A, ADH1B, ADA, PLXNA1, EDEM3, FDFT1, SIKE1, FSCN1, PKLR, CALM1, CORIN, SSBP2, RGS5, CFAP410, BBLN, DNAJB1, FABP1, ACTN2, ASRGL1, DTX3, THAP11, EPN2, ATP11B,
RPA2, CASP8, APOL5, MCOLN1, DMP1, C2CD5, FRS3, BUB1, CHST5, CEP104, C1orf56, PLS1, ATP6V0A2, MAIP1, PRKAG2

Down-regulated or lower (6):
- ACAA2 (acetyl-CoA acyltransferase 2)
- API5 (apoptosis inhibitor 5)
- ASAP3 (ArfGAP with SH3 domain, ankyrin repeat and PH domain 3)
- ATRX (ATRX chromatin remodeler)
- CD164 (CD164 molecule)
- COPZ1 (coat protein complex I subunit zeta 1)
